# CPC016 HT29 6H-geldanamycin-10.0

Organism: Homo sapiens
Source: Enrichr library LINCS L1000 Chem Pert
Set type: genes differentially expressed after treatment with a drug or compound
Resource: https://clue.io/

Up-regulated or higher (51):
- ACP1 (acid phosphatase 1)
- ACTN2 (actinin alpha 2)
- AGPAT5 (1-acylglycerol-3-phosphate O-acyltransferase 5)
- ALDH18A1 (aldehyde dehydrogenase 18 family member A1)
- APOC4 (apolipoprotein C4)
- APOE (apolipoprotein E)
- ASGR2 (asialoglycoprotein receptor 2)
- ATP11B (ATPase phospholipid transporting 11B (putative))
- ATP6AP2 (ATPase H+ transporting accessory protein 2)
- BRCA2 (BRCA2 DNA repair associated)
- C5 (complement C5)
- CCDC144A (coiled-coil domain containing 144A)
- CCL25 (C-C motif chemokine ligand 25)
- CNTN1 (contactin 1)
- DSG2 (desmoglein 2)
- EPN2 (epsin 2)
- ERBB3 (erb-b2 receptor tyrosine kinase 3)
- FCAR (Fc alpha receptor)
- FGA (fibrinogen alpha chain)
- FRS3 (fibroblast growth factor receptor substrate 3)
- FSCN1 (fascin actin-bundling protein 1)
- GADD45A (growth arrest and DNA damage inducible alpha)
- GAR1 (GAR1 ribonucleoprotein)
- GATA3 (GATA binding protein 3)
- GDI2 (GDP dissociation inhibitor 2)
- GID8 (GID complex subunit 8 homolog)
- GYG1 (glycogenin 1)
- MELK (maternal embryonic leucine zipper kinase)
- NQO2 (N-ribosyldihydronicotinamide:quinone dehydrogenase 2)
- NREP (neuronal regeneration related protein)
- NRG1 (neuregulin 1)
- PLS1 (plastin 1)
- PLXNA1 (plexin A1)
- PODXL (podocalyxin like)
- POLG2 (DNA polymerase gamma 2, accessory subunit)
- PRKAG2 (protein kinase AMP-activated non-catalytic subunit gamma 2)
- RFPL2 (ret finger protein like 2)
- RFX1 (regulatory factor X1)
- RIMS2 (regulating synaptic membrane exocytosis 2)
- RPA2 (replication protein A2)
- RPL18 (ribosomal protein L18)
- SIKE1 (suppressor of IKBKE 1)
- SLC22A1 (solute carrier family 22 member 1)
- SLC30A10 (solute carrier family 30 member 10)
- SLC3A2 (solute carrier family 3 member 2)
- SOD2 (superoxide dismutase 2)
- SPINK2 (serine peptidase inhibitor Kazal type 2)
- SPPL2B (signal peptide peptidase like 2B)
- SSBP2 (single stranded DNA binding protein 2)
- TPM1 (tropomyosin 1)
- ZNF821 (zinc finger protein 821)

Down-regulated or lower (21):
- SMNDC1 (survival motor neuron domain containing 1)
- DNASE1L1 (deoxyribonuclease 1 like 1)
- COL19A1 (collagen type XIX alpha 1 chain)
- ADAMTS7 (ADAM metallopeptidase with thrombospondin type 1 motif 7)
- IARS2 (isoleucyl-tRNA synthetase 2, mitochondrial)
- CARMIL1 (capping protein regulator and myosin 1 linker 1)
- GNPAT (glyceronephosphate O-acyltransferase)
- BZW1 (basic leucine zipper and W2 domains 1)
- ATP2B1 (ATPase plasma membrane Ca2+ transporting 1)
- CDH10 (cadherin 10)
- DCAF7 (DDB1 and CUL4 associated factor 7)
- CALU (calumenin)
- ACSBG1 (acyl-CoA synthetase bubblegum family member 1)
- IREB2 (iron responsive element binding protein 2)
- ASB8 (ankyrin repeat and SOCS box containing 8)
- KCNA6 (potassium voltage-gated channel subfamily A member 6)
- ALX3 (ALX homeobox 3)
- CHRNG (cholinergic receptor nicotinic gamma subunit)
- HEMK1 (HemK methyltransferase 1, mitochondrial release factors N(5)-glutamine)
- ENDOU (endonuclease, poly(U) specific)
- AMDHD2 (amidohydrolase domain containing 2)
